Organism: Homo sapiens
Source: Enrichr library LINCS L1000 Chem Pert
Set type: genes differentially expressed after treatment with a drug or compound
Resource: https://clue.io/

Up-regulated or higher (127):
HACL2, ERAL1, IGHM, DCK, ARHGEF3, JPT2, DENR, ABAT, COCH, CDC42EP1, DICER1, CD84, SPICE1, KLHL21, CCL25, AP2S1, CENPN, BAX, CARMIL1, ZNF586, ZC3H7B, TMEM258, FAM149B1, ADH5, L1CAM,
COMT, ALDOB, PRY, ARHGAP22, MBNL2, CDC40, RARB, AKT3, STIMATE, FAIM, BABAM2, NOTCH1, APOC4, ANXA2P1, EN1, YJU2, DTNB, ARHGAP19, KNL1, PAX4, EML3, BIRC2, APC2, ANXA11, GTF2H3,
ALX3, REG1CP, ESR1, MELK, GYS1, NKAPD1, APOE, HEMK1, INVS, APEH, CEP85, ATG4B, TMEM267, ABCA4, NPBWR2, L1TD1, CIZ1, ARHGAP33, SYNGR3, NR2F6, CA12, CNTN1, CLTA, RNF34, PMPCA,
ATXN10, CLDN7, PNLIPRP2, CYLD, SH3BP5, ASGR2, UTP25, CPD, ARHGAP35, ITGB3, LAP3, ST3GAL6, HMGA2, UBE2C, HSPH1, CAPZA2, SIGLEC8, CHD7, HSP90B1, AASS, TLCD3A, PLCE1, KCNJ12, HNF4G, ASMTL,
GOLGB1, GADD45B, BRCA2, DTL, EPS8, BSPRY, KHDRBS3, KAT7, GPR22, RHOV, AMACR, CYTH1, FBL, AQP1, AMZ2, AMT, NREP, PTK2B, PMP22, CCR9, SIRT3, ASRGL1, PHGDH, CENPC, PSMB8,
GRN, COL1A1

Down-regulated or lower (44):
CD63 TEAD3 ZNF783 AARS1 BAIAP3 ZNHIT2 ZSCAN16 BMP7 TSKU NPHS1 DAXX CDC25A GFPT1 BICD1 ELN SOX11 ZYX SASH3 NPEPL1 ATP5MJ ZNHIT3 COX7A2 ZNF787 SYDE1 L1CAM
RREB1 SULT1E1 ATP2A3 NQO2 PPP2R5D RPA1 LEPR DTNA PKLR DHRS2 KLF15 DPYD ZSCAN12 HAVCR1 ZNHIT6 ZNF79 PSMC6 TERF2IP REEP4

Set: CPC006 RMUGS 6H-BRD-K56411643-10.0
